# Tuberculous Meningitis Pediatric Patients GSE111459 2

Organism: Homo sapiens
Source: Enrichr library RNAseq Automatic GEO Signatures Human
Set type: genes differentially expressed between conditions of a GEO RNA-seq study

Up-regulated or higher (250):
ABCA13, ABHD12B, ACSL1, ADAM17, ADAM9, ADAMTS2, AGFG1, AGTRAP, AIM2, AKIRIN2, ALOX15B, ALOX5, ALPK1, ANKS1A, ANXA3, APH1B, ARG1, ARHGAP24, ARPC5, ASPH, ATP11A, B4GALNT2, B4GALT1, B4GALT5, BAZ1A,
BCAT1, BCL6, BMAL2, C3AR1, CA12, CACNA1E, CASP4, CD163, CD53, CDC123, CEBPD, CFAP45, CFLAR, CHPT1, CLEC4E, CLMN, CLMP, CNBD1, CNGB1, CORO1C, CPD, CPM, CRISPLD2, CSGALNACT2, CXCL16,
CYP1B1, CYREN, DAAM2, DICER1, DNAH14, DNAJC3, DPRXP2, DYSF, ECE1, EIF4G3, ELL2, ENTPD1, ERGIC1, ERLIN1, ETS2, FAR2, FCER1G, FCGR1A, FCGR1BP, FCGR1CP, FKBP5, FLT1, FLT3, FNIP1, GAB1,
GAS2L1, GAS7, GBP2, GBP6, GLULP5, GLYAT, GNS, GOLGA2P5, GRB10, GUCY2C, GYG1, HAUS4, HDAC4, HYCC2, IL13RA1, IL17RA, IL18R1, IL18RAP, IL1R1, IL1R2, INSR, IQGAP2, IQSEC1, IRAK3, IRF2BPL,
IRS2, ITGA2B, ITGB5, JDP2, KBTBD7, KCNE1, KCNH7, KCNJ15, KCNJ2, KIAA0825, KIF1B, KIF27, KLHL2, KLHL8, KREMEN1, LACTB, LAT2, LGALSL, LHFPL2, LMNB1, LSMEM1, LTA4H, LTB4R, MAML3, MAN1A1,
MAN2A2, MAP3K8, MAPK14, MBOAT2, MCEMP1, MCTP1, MCTP2, MDM2, MED12L, MEF2A, MEGF9, MGAM, MGAM2, MKNK1, MPZL1, MTARC1, MTMR3, MTX1, NCSTN, NEDD9, NFKBIA, NLRC4, NRDC, NUDT16, OLAH,
PCYT1B, PEAK3, PER1, PFKFB2, PHC2, PHF21A, PHTF1, PLBD1, PLIN5, PREX1, PRKCB, PRRG4, PSTPIP2, PTK2B, PXK, RAB36, RALB, RALGAPA2, RBM47, RBMS1P1, REPS2, RHBDF2, RILPL2, RIPOR2, RNF144B,
RNF175, RP1-179N16.3, RP11-723O4.6, RP3-340B19.5, RTEL1P1, SAMD15, SAMSN1, SAP30, SAT1, SCARF1, SELP, SEMA4A, SEMA4B, SETD7, SH3BP2, SH3GLB1, SH3PXD2B, SHOC1, SIPA1L1, SIPA1L2, SLC11A1, SLC22A4, SLC25A37, SLC25A44, SLC26A8,
SLC31A2, SLC40A1, SLC8A1, SLC9A8, SLC9D1, SMAP2, SMARCD3, SNX27, SOD2, SORT1, SPATA20P1, SPIDR, SPTLC2, SQOR, SRPK1, SSH2, ST6GALNAC3, STOM, STS, SULT1B1, SYK, TBC1D1, TBC1D14, TCN2, TFEB,
TLR2, TLR5, TLR8, TMED8, TMEM165, TMEM185B, TMIGD3, TNFAIP6, TOR1AIP2, TP53INP1, TPST1, TSC22D3, TUBA4A, TUT7, UBE2J1, UBXN2B, VMP1, VNN1, VPS9D1, VSIG4, WWC3, XPO6, ZNF281, ZNF438, ZNF608

Down-regulated or lower (250):
CREBL2, LMF1, TRGC1, TXK, SLFN13, KLRC4-KLRK1, CAMK4, ZAP70, PCNX2, TSLIG3B, KLHL3, MAN1C1, LLGL2, THEMIS, TIGIT, ICOS, S1PR5, GPRIN3, LAT, ABLIM1, CTSW, CCND2, TRAT1, RHOF, GATA3,
AGFG2, BCL9L, TIAM1, PACS2, TRAC, AMIGO1, OXNAD1, WWP1, TNIK, CDR2, MATK, PRKCH, FYN, IL7R, SH2D1A, KLF12, CD226, PTPN7, TSEN54, ANKRD36, BAHD1, TRBJ1-3, IFFO2, SEPTIN1, DYRK2,
DOCK9, SYTL2, DBP, PLCG1, NBPF1, TRBC2, TBC1D10A, LIME1, TRBJ1-6, FLT3LG, SATB1, RALGDS, PRKCQ, SARM1, ST6GALNAC6, RIC8B, TMEM161B, NOSIP, MYBL1, IL2RB, MGAT4A, CCSER2, CDC14A, SAMD3, IKZF2,
TC2N, IL27RA, TRDC, TRDJ3, BICDL1, GPR174, GNLY, CNNM3, SKAP1, PRKCA, TTC39B, INPP4B, SMAD7, LSM4, ZFYVE28, GIMAP1, ATM, DHRS3, ZNF589, TNFRSF25, TRAV25, PATJ, CD3G, PLCXD2, RP11-686D22.10,
CD244, DIS3L2, SGPP1, NMT2, HCST, PAFAH2, TRPV2, RNF144A, TCF7, PURA, RNF157, SPOCK2, FMNL3, AKT3, LY9, P4HTM, IL11RA, CDIP1, NPAT, ARL4C, TNRC6C, LEF1, ZBTB4, GALT, RTL6,
RORA, PRKCI, MXD4, ZBTB25, CD7, TRAF3IP3, FCER1A, KCTD7, PLXDC1, USP20, IL10RA, TUBGCP6, CD101, ABTB3, SLFN12L, PTCH1, ATP10A, STAMBPL1, SEPTIN9, EVL, ADA, GOLGA7B, TSPAN32, GCNT4, ATP8B2,
CROCC, TBC1D4, DENND2D, CHD3, ABCD2, CORO1B, BCL11B, CD160, ADGRL1, GZMK, CD96, PHF19, RFTN1, NLRC3, GIMAP5, DOCK10, TMEM63A, TMC8, TESPA1, TRGC2, CD27, KLRK1, ITGB7, CD8B, SBK1,
SFMBT2, CD247, IL32, RASAL3, RCAN3, ITPKB, CD40LG, PYHIN1, PCED1B, LDLRAP1, RNF125, H1-10, LIMA1, SEMA4C, SIRPG, GIPC1, RASGRP1, ADGRG5, PTPN4, HEG1, TRABD2A, LEPROTL1, TSHZ1, IL21R, PAQR8,
IVD, TMC6, ZNF862, ANKRD36C, CLDND1, TOMM20P2, EOMES, LCK, MDFIC, EPN2, TGFBR3, CD3E, TRBC1, ITK, SMPD3, CD4, LPXN, NELL2, GZMM, RASGRF2, MYO5B, STAT4, CD2, PITPNC1, MAF,
CD3D, PLEKHF1, CXCR3, NKG7, CD5, TTC39C, PTGR3, EPHX2, GPRASP1, AAK1, SGSM2, TRAF1, CD28, CD200R1, KLHL42, TMEM229B, OBSCN, APBB1, CD6, SIGIRR, AC093838.4, EEIG1, PLEKHA1, DEGS2, SNED1

Study: GSE111459
